Organism: Homo sapiens
Source: Harmonizome dataset Carcinogenome Chemical Perturbation Carcinogenicity Signatures
Set type: small molecule perturbation
Association: gene-small molecule perturbation associations by differential expression of gene following small molecule perturbation
Measurement: gene expression by L1000 assay

Increased expression (1000):
CHIC2 HMOX1 ABHD4 TICAM1 WIF1 KLHL21 STX1A FHL2 AARS1 TXNRD1 OXSR1 PTGS2 RALA MTHFD2 RELB TP53BP2 DYRK3 SQSTM1 PLA2G15 DNAJB2 BCL7B HBA1 AFF4 ATF3 LOC128125814
ABL2 KEAP1 GLRX PLEKHM2 GABPB1 ETS1 GNA15 CBLL1 HCFC2 PPP1R15A TNIP1 LIN37 HBEGF RIPOR1 RHOG CYTH2 ARHGEF2 DLGAP4 KLHL7 FIP1L1 IST1 PMAIP1 RRAGC TCP11L1 CSGALNACT2
GID4 MYL9 IRF1 KCMF1 TRIM13 FOSL1 SLC3A2 STK17B PLEKHF1 CEBPG LARP6 NFKB2 SMURF1 RLF INHBA MAFG TRIM23 TRAF6 VSIG2 DNAJB9 NR1D1 GAB2 SAP30BP TOLLIP CCNA1
DAPK3 DCP1A VAT1 MKLN1 CLK3 TIMP2 CARS1 CADM1 SLC35B1 MXD1 KCTD5 CREB1 SERPINE1 UPP1 AP1G1 HERPUD1 NPC1 CYTH3 ELF4 SH3BP5 SNX16 SDC4 STX5 RIPK2 NFKBIE
PLAUR DDX19B UBQLN2 RUNX1 ALAS1 ELL ACTN4 BNIP1 ARAP2 LRRC42 CLIP3 SGCB NFIL3 ZFP36 DDR2 PRKAA1 SPSB1 SNAP29 RND1 TUFT1 NOCT PSMD2 UFD1 BMP2 ISG20
ITCH HIVEP1 AGPAT4 JUN CSF2 RASAL2 KLHL26 NR2C2 R3HCC1L TMBIM1 XIAP ATF4 HINFP TRIB1 PSMD13 VCPIP1 CDKN1C RIOK3 FRS2 TFE3 PNKP SPAG9 AQP5 ZFPM1 SLC9A1
SH2D2A GPATCH2L BRAF SLC1A4 KLF6 CDK7 ZNF282 PLK3 TRIM25 AVPI1 SERTAD2 NDEL1 EVA1B VEGFC MMAB BHLHE40 IER3 GPC1 STK10 IL36G PDGFA FST ARMCX3 SNX11 HECTD3
GOLT1B KCNK1 IGHMBP2 KLF7 IL24 HBB LCN1 SOWAHC PPP3CC FAM110B MAFF RNMT COMP KLF10 IFRD1 RAP1GAP PCYT1A IFNB1 CD55 VPS4A PRKAB2 FTL MAP2K3 RAB8B NFKBIA
CAVIN1 HDAC5 TBC1D17 MYO5A CDC34 PHLDA3 LGALSL ZNF165 RUSC2 SAMD9 HSPA13 DNAJB4 RYBP ZNF586 RSRC2 ALOXE3 ATG101 RAB30 PAF1 GARS1 GAREM1 IKZF5 DCTN1 ENTREP1 ULBP1
ST3GAL1 C6orf89 FOXJ3 AP1M2 AKIP1 NAB2 KDM5C DOCK5 PLEKHO2 OVOL1 EDC3 PEA15 CCDC186 THAP3 FEM1C WDR33 UEVLD GABARAPL1 MACO1 TSC22D1 HDLBP LRP12 BRIP1 IL19 ZNF222
KRT34 PSMC4 PCGF1 ADM RAB3B GMEB2 ZMYM5 PTPN21 PEX13 MTMR12 RAB11FIP5 CTSL MANF RNF25 IRF6 ATP6V1C1 ACAA1 MARK4 MAST4 AKAP17A SLC31A2 ARID5A BARX1 ANO1 MAIP1
STAM2 HBP1 NRBF2 AFTPH BAMBI LIF UAP1L1 NDOR1 GPR68 COL11A1 TANK RHOH IL11 BCAT1 EVI2A RELA ARID3B CSNK1E ETS2 PPP1R13L PDCD1LG2 TGFB3 WNT5B STAP2 RAB23
CENPT GRAMD2B TGIF1 EIF2B2 AMBRA1 TBPL1 HSPA5 PHKG1 KLHL36 EIF2AK3 CLIP4 CLCN6 PPARD GTF3C5 TNFAIP3 ZNF821 GNA13 TESK2 ZYX MFAP2 RPL10L RALB AMOTL2 FICD SARS1
CIRSR ADRM1 RTN4 YY1AP1 NGF ZC3H3 GPR176 CYP20A1 TALDO1 STIMATE INPP4B P2RX4 SNW1 DUSP10 GADD45A PRMT7 OASL FOXO3 ASL SLC7A11 MMP14 SLC2A1 ESS2 ZXDA LMTK2
SUPT5H BMAL2 CPTP PHKG2 CGRRF1 EIF5A2 PPP3R1 SCYL2 NRG1 RASL10A PPP2R5E CXCL8 LRRC15 RCAN3 STRN4 TTLL7 NFKBIB TFF3 NDRG1 CHST11 ERCC6 RCOR3 OLFML2B SLIT2 REXO2
NTAN1 BCL3 FER COL5A3 EIF1 PHF20L1 KMT5A ZNF212 TOP3B SLC2A3 BLVRB FRMD4B SLC2A14 THBS4 PTHLH RAB9A RAB17 NUPR1 RNF126 GDPD2 YOD1 UBA6 UCMA ADPRM SNAI1
SQOR WWC2 GSTO1 WBP2 CEP170B LPO HROB PDPN ASB7 APEX2 MAP4K4 TSSC4 CSRNP2 NFE2L2 ATG13 NQO1 BRD4 TBX2 PKP1 ALAS2 TRIP10 CXCL2 CLIC3 ANKRD11 TXNL1
DLX2 MIER2 MAP3K2 MLPH BAG4 GRPR R3HDM4 SPATA2L AKR7A3 BRF2 TUBB2A DLX5 NIBAN1 DRAP1 HLX PANX1 CDSN ENTPD7 RBM6 HSPA6 BET1L LCOR GDI1 CSRNP3 KRT17
PTPN14 CYTIP FGD6 RHOC PSMA1 UBAP1 SLC35F5 OMD FURIN ATP6V0B EFNA1 GYPB PRDM1 SAMD4A H2BC11 FOXN2 LOC102724652 MEF2A MYO10 LGALS8 RAB20 PPP4R4 LRRC8E MMP2 LRRC32
MAPK8 MFAP3L RFX3 MZB1 VPS72 ABI2 EHD1 TNFSF18 SEC24A RMC1 CPED1 GCC1 SKIL TNFSF9 RPLP2 ZBTB17 CUX1 UBE2H CPLANE2 HDAC9 CHPF SLC6A13 GFPT1 PRSS8 MNMIP1
CTC1 NTM NANOS3 KLC3 MSX2 KLK14 BCL2L11 PRSS22 DNAJC3 RNF19B H1-0 ADORA2A ZNF267 TREM1 PPCDC TRIM36 FGF5 IL36RN KLK10 MED8 OPTN ZFPL1 BICRA KLK11 NUCB2
DCLRE1B PPARG WIPI1 TENM3 GCLM NAV3 COQ10B ALPG CCNE1 CRYBA4 FERMT2 CORO1C KRT16 AAMP ZC3H15 CSF1 TAF13 IGFBP3 ULK1 ZC2HC1A DDA1 SMARCB1 GPN2 H2AC7 DUSP8
CXCL14 DUSP7 SUMO4 WSB1 PALLD KDM6A IBSP CCNL1 ZNF79 COL16A1 FOLR3 PCDH17 ZNF280A GABRD COL8A2 PLIN2 LAMB3 ITPRID2 CDV3 SPTLC2 STC2 IGF2BP2 ARHGEF5 SPRING1 ARHGAP5
MYO1D ELK4 HCAR3 KDM5A PI4KA NPPB GMEB1 TGFA PIM2 KTN1 KRT75 RAB32 CCDC93 ETHE1 ATG2A HSP90AB1 CXCL3 ATG4A SERPINB8 ANKRD12 RBP4 FUT1 OSER1 ALKBH1 SMG9
SMAP1 CTSV SHH ZFYVE9 MAP4K5 TESK1 FOSL2 TRIM33 NCF2 KRT18 CCN5 NUP58 MAD1L1 RNF39 CLPX OLFML2A DYNC1LI1 TNFRSF11A PLEKHO1 MELTF GPKOW DENND4A GYPE ELL2 SAP130
CYP4F11 BLZF1 ISG15 PSORS1C1 HYOU1 ULBP2 CDK17 ERO1B ATP6V1E1 NCS1 STUM QSER1 CCN4 EFR3B DKKL1 ADAM2 KERA CDKN2B SLC38A7 TNFAIP6 FGF1 MRPS18A YIPF1 SLC36A1 PHGDH
NRP2 JMJD6 VPS37B CYB5R2 TBC1D2 XAB2 MAN2A1 INSIG1 CLDN4 CCL11 ZPR1 FNBP4 CDK11A MYL4 TOM1 RSAD2 HMGA1 ICAM1 EMSY VPS11 MTCH1 MAP1LC3B TAC3 CTNND2 ITPKC
SLC28A3 DENND3 CHMP1A IL1A REPS1 PDE1B HPSE2 RRBP1 TTC39A STAM CISH MMP3 ANAPC10 BLTP3B BANP RHOF SUGCT AHSP PLPP3 LRIG2 KRT6B SH3GL1 PLCD1 GGTLC1 KLF3
RGS20 PRB3 TOX4 PSMD7 PDLIM7 GLRX2 H1-2 MRAS PEX16 C4BPB TNFSF14 YTHDC1 DCAF17 KDM6B SEC61B SOD2 LIPF PGLYRP4 FBN2 IGF2BP3 NUAK1 LINC02762 KCNH1 CYP7B1 RNF24
OPRD1 PLAU PSMC3 UBXN6 GRB10 WBP4 HSF1 ARL8B TNFAIP8L2-SCNM1 TTC4 TAF4B CELF1 CHAC1 LZTR1 IKBKG CHI3L2 WARS1 CDC73 ARFGAP1 C1D SPHK1 CHRNG ADAMTS6 ZC3H12A KLF13
ANKRD1 ODR4 MN1 ZNF460 SIAH1 GNL1 NOC4L AP5Z1 PCDHB8 HUS1 DDN LY6G6C SENP7 COL5A2 ARHGEF16 BMAL1 GUCA1B MYBL2 LUZP1 CYP19A1 BAALC RGS3 WIPF1 ADAMTS2 ARPP21
ZNF26 TLK2 MYL7 DGCR6L ADARB2 IL12A PML WDR44 POLR3C UBE2W KDM7A LGI2 ACVR1 TSPO2 SLC12A7 LONRF3 CAMTA2 CETN1 LRRC17 G0S2 CRCP IDO1 RHOB CCKBR JUND
NCOA3 ZNF426 VAC14 MIIP SMNDC1 SIRT2 ANTXR1 KCNJ15 TNFAIP1 ZBTB10 EPB42 NAPG TBC1D15 NECTIN4 WDR47 SOX9 ZNF787 KLHL24 PLEKHM1 HRAS NKX3-1 TUBA3C DPYSL4 LMO4 PRKAB1
TGFBR1 ACKR3 PSME4 H3-4 SRPK2 SGCD RB1 OSGIN1 SFSWAP IL1RAPL1 ADGRG1 ZDHHC18 RHCE CDK3 PCDHGA1 PRR5 ZNF654 MUC6 COX6A1 TANC2 F2RL2 TFG RGL4 STK17A AGTR2
ZFHX3 HIF1A FNDC3A XPO4 RAB3GAP1 FGD1 KAT6B RAPSN ECD PRSS23 TREX2 PSD4 GREM1 TNPO3 RASA2 GPATCH1 FKBP15 ARHGAP28 PPFIA2 PFKFB3 YAF2 RAB35 CHRNA9 TRPS1 JUP
CLDN14 CACNB3 HPSE OSGIN2 FGFR1 PHF3 SAMSN1 TUBA8 RB1CC1 ZNF410 NOD2 YJU2B TENT4A ADRA2B STIP1 DGKI GTPBP1 HSPB8 IL15 CYP1A1 VAV2 DIO2 RGS4 CLTCL1 MYT1
ERCC1 DYNC1LI2 HIVEP2 SPSB3 CSF3 PLA2G2F PAX6 PORCN SLC5A2 DIABLO TCP10L SMURF2 DVL1 IPPK CALU CLUL1 HAPLN1 KIF26B TARS1 TFDP2 ANKRD40 MBD5 RBBP9 OSR2 OLAH
PTN BTG3 PGPEP1 SEC24B ITGB7 STX3 RGPD8 KCNG2 TREM2 PDGFRA AGPAT2 CALM3 NRBP1 NTAQ1 ADAP2 IQSEC3 HDAC11 DENND1A ENPP1 TMEM40 LAMC3 HABP4 ZSCAN2 RBM7 MLLT11
CHCHD2 TMEM208 F11R MID1IP1 GJB4 FOS SMPD1 CPT1A ZNF528 CHI3L1 KAT5 H2BC9 SP140 TNN PLEK2 PRICKLE3 MARCHF5 ELOVL1 EYA3 KISS1 NEU2 PCDHGA10 KCTD11 APBA3 RIGI
PELO BTG1 AP2A2 ZNF254 SBNO2 GSK3B KIF14 ARK2N ZNF195 TMEM214 PDLIM1 BGN TMCC2 PRRX1 AGTPBP1 RRAS SLC12A4 EDC4 GAS6 DOCK6 DRD4 PCDHB1 TMEM184B DGKE PCDHB13

Decreased expression (986):
HDAC2, DERA, TSEN2, PARP1, DDIT4, IARS2, PCNA, HOXA5, UBE3C, GLOD4, TARBP1, KIF20A, NT5DC2, TXLNA, CRYZ, COG2, UQCR10, ELOVL6, B4GAT1, MYC, BLCAP, POLE2, LPGAT1, CCNB2, C1QBP,
POLR1A, KHDC4, RRAGA, TM9SF2, INTS3, NLRP4, TMEM50A, ISOC1, TASOR, UBR7, TM9SF3, GET1, C2CD5, ADO, LCMT2, SLC5A6, CYCS, LBR, STMN1, RXYLT1, MAT2A, COX16, ADI1, ARB2A, UBE2C,
SGK1, CIRBP, DNAAF2, UNC119B, PLK1, ACP6, ZDHHC6, ERI2, FBXO9, GPD1L, ACYP1, AP5M1, OXCT1, CDC25B, PSMB8, CETN3, RUVBL1, TOP2A, ZC3H4, SMARCD2, PPA2, OXLD1, PALB2, SNX6, CBR4,
TMEM168, HOXA10, SHQ1, TUBB6, PIP4K2B, DARS2, TUBGCP5, NIPSNAP1, PCYOX1L, CLCC1, ASB13, ACOT9, MKKS, NUP133, UBE2G2, MRFAP1L1, CBY1, BZW2, HACL2, EIF5, PMS1, NUDT6, PHKB, APOLD1, TRMT1L,
MCM3, ZNF248, FASTKD1, YME1L1, NME3, CCNA2, RBM14-RBM4, S100PBP, GMPR2, TMEM109, HNRNPA2B1, MFF, SPTSSA, DCK, TRMT61B, SPPL2A, GLCE, PLS1, HMMR, EBNA1BP2, C1GALT1C1, PTCD3, SCGB1D1, PCF11, TBC1D4,
SLC38A10, MRPS14, CETN2, MINDY1, SCYL3, PARG, TRAPPC12, ETFB, SEPHS1, INTS8, KANSL1, METTL3, VRK1, PAGR1, FKTN, USP7, METTL8, CDK4, SULT1E1, HNRNPAB, SNX17, RBM4B, BRCA1, MYO5C, RPIA,
PIGF, RANBP6, PAXIP1, MCMBP, CD58, SACM1L, MLEC, PCBD1, DZIP1, PON2, CDC7, KCTD3, NIPSNAP2, GSPT2, PCTP, UBA3, HSD17B8, ISG20L2, PEX11B, TM2D3, PIGN, SUPT16H, TGFBR2, RRS1, RIOX1,
NASP, CYREN, HSPA1A, NEK9, UGGT2, SYNRG, OSGEPL1, PSME3IP1, THTPA, SRSF7, WDR3, SAMM50, HEATR3, TARDBP, TCTN3, PIGP, IMPACT, OXA1L, RSRP1, SH2B1, WDR11, FAM216A, TSPAN3, GTF2E2, SLC35A5,
TTC19, MAK16, SLC25A13, AKAP8, ANGEL1, ATP5MC1, LONP2, MGST2, FKBP3, SLC35E2B, TMEM43, ICE2, AGPAT1, HSD17B11, NISCH, GALNT11, MYCBP, TMX1, SUOX, ZBTB24, MEN1, BOLA1, ARL17B, POLR3E, CTSO,
DCLRE1A, KRCC1, ENTR1, TSPAN6, GLT8D1, CDC23, ENTREP3, YWHAB, TM9SF1, CSK, CKAP2, HOXA10-HOXA9, ATP5F1B, RSAD1, APEX1, FAN1, HMGN3, TSPYL5, AGPAT5, BUB3, BASP1, JPT2, PLSCR1, DLGAP5, HHAT,
ATF7IP2, CATSPER2, NDUFA8, TTC12, FAM111A, VPS45, COQ2, CPNE3, MDN1, PNPO, SESN1, SEC23A, MAP3K5, PHF2, AKT1, DDX46, PDSS1, SYBU, FASTKD5, THAP11, CHL1, HNRNPM, RAB11A, HMGB3, FANCF,
GTPBP8, CASP8AP2, ARL6IP5, TSPYL4, PDSS2, SETMAR, SKIC8, POLDIP2, COG7, TMEM80, WDR5B, ABCE1, METTL17, EEF2KMT, CNPY2, POLA1, ZMYM3, DNPH1, ZNF32, CSTF3, HYAL2, DHRS11, KIAA0586, HNRNPR, PDHB,
SLC26A2, BBS10, RYK, LRBA, MRPL3, TMEM14A, PCGF2, TSPYL1, STUB1, CDC25C, LARS1, OAT, TMEM33, ATP5IF1, AGTR1, FAM50B, SYNE2, TBP, ZNF629, PFAS, GAR1, FOXO4, PMVK, BRCC3, TRIM6-TRIM34,
NUSAP1, SEC23IP, CDC123, SDHAF3, MAVS, TIMM9, ZNF318, CD46, MPHOSPH9, SEMA4D, POLE3, CPVL, GCA, ADH5, RBKS, ORAI3, KAT2A, ZNF302, CBX3, MPZL1, NME4, COA3, CHCHD7, LDHB, DDX42,
ZFC3H1, SYPL1, RAB22A, WDR37, VAPB, USP14, RNPEP, HMGN4, FABP6, XYLT2, HNRNPA3, MAT2B, HSPA14, PSME3, ZBED8, KDM3B, RNASE7, ABHD10, PBK, DYNC2I1, SLC22A5, P3H4, TOM1L1, IPO5, PRPS2,
CDCA4, PCCB, RMI1, DHTKD1, GINS3, DUS1L, RBM8A, HEATR1, ACSL5, LOC122539214, TSFM, TCFL5, GPSM2, RBBP4, MTMR4, CCDC90B, POU4F1, ITGB3BP, MSL1, BIRC5, ZNF189, LY75-CD302, TMBIM4, QTRT1, PRR7,
RWDD2B, NPTN, BRD3, ALG6, NHLRC2, RHOT1, HAVCR1, CALM1, AKAP7, ASB9, PNISR, ZNF544, STOM, TMEM186, METTL4, WDR73, CCDC47, PRKCB, PSMG1, MRPL33, ZNF83, HNRNPF, PIGG, KIF4A, HSD17B12,
SNRNP40, CDK1, NSDHL, RARRES1, CD81, HNRNPA0, SLC9B2, DYNC2LI1, ACOD1, ACTR3B, STX16, GEMIN4, DCAF6, LAMC1, TSPAN31, ZNF514, H2AJ, XPO1, MFSD1, PROS1, NCAPD2, BBS1, ASTE1, MAP2K5, BCS1L,
SRSF1, PEX7, ZBTB38, CCP110, CFAP298, CROT, ATP1A4, PRKDC, IFT81, AURKA, CTBP1, LOC128966570, NDUFAF1, UNG, SSBP1, COMMD3-BMI1, SRSF8, CAAP1, NHP2, DHFR, CIAPIN1, TACC3, COX11, CNOT1, DHRS4,
XPA, RFX5, METTL25B, SRSF6, TCTN1, CARD8, COX15, B9D1, NUP210, INTS9, AGL, NAE1, ALG8, SUV39H1, TRIM52, ALDH9A1, NDN, DPY19L1, QTRT2, TBC1D16, ASF1B, FCGRT, SELL, ZMYM1, UQCRC2,
APRT, F8A2, TMEM243, HACD2, TRIAP1, PARP4, MCUB, NDUFA7, GSTA4, SPG21, NSMCE4A, TRIM27, LOC124908558, XRCC5, RALGAPA1, ENGASE, CSE1L, SLC30A9, XRCC6, EXD2, MRPS7, RPP40, MED23, PGRMC1, RUNDC3B,
ADGRA3, SPDL1, SYNCRIP, PPID, TTC31, UBP1, HEXIM1, TRIM66, CYFIP1, TEFM, CADPS2, ASPM, NETO2, STX10, CD302, THYN1, CDCA3, EIF2AK2, CRYBG1, BST2, FOCAD, PRCP, SNRPE, DECR1, SRSF2,
NOP16, TRMT5, ACBD4, POP5, CPSF6, THUMPD1, TATDN2, DPYSL2, NDUFS2, MEGF8, SSR1, REV3L, DCPH1, CDC20, ADPGK, NUBPL, TFB2M, CBX5, MSRA, CCDC25, MSMO1, PGAM4, TUSC3, ANP32A, TRIM32,
SLC25A10, XPC, TTC13, TTC27, CEACAM6, TMEM187, TFCP2, MOAP1, PCMTD2, STOML2, MOGAT2, BTN3A2, APTX, FLOT2, MPV17, INTS14, MAGEF1, ALOX15, CENPS-CORT, TRIB3, TP53, RNF44, S100A4, CCDC91, HAT1,
FBXO5, TRIM44, SRSF9, MRPL46, ZNF185, BAHCC1, OIP5, ENOSF1, TRIM56, RBMX, MAD2L1, CASP6, GTF2E1, MACROH2A2, PIMREG, AGO1, SRSF3, ETV4, MTPAP, ENTPD4, SLC16A4, PITPNA, SIGMAR1, SERPINA2, MGA,
LACTB2, MRS2, PMPCA, IFITM2, TMEM230, DDX52, TIMM8A, TRIOBP, TIA1, SDHC, URB2, CYFIP2, BAG5, TMT1A, TMEM177, PDK4, NOL8, TMCO1, PRORP, SLC1A1, PHOSPHO2-KLHL23, PIGV, GINS1, CENPA, USP19,
FCER2, TIPRL, AMACR, RBL2, UROS, COQ3, UNC50, PUS7, ABCB1, GEMIN6, MSRB2, ALG11, M6PR, YTHDF2, PRPF8, FKBP5, FANCC, INPP5F, SERPINB6, LUC7L3, LDLRAP1, RABL3, ZMYM4, DNAJA3, GGNBP2,
DET1, ERCC6L, CTPS1, LMO2, HSD17B10, HERC2, AIFM1, SCML1, CIDEB, DNAAF5, CAB39, SCAP, ABHD18, RLIG1, COLGALT1, DNAJC16, KCTD12, TIMELESS, PSRC1, PPIC, PSME2, PFKM, JADE2, PLGRKT, POLG2,
CASD1, KIF23, DDX39B, MRPL16, GRSF1, HMGB1, TMEM121, SPATA20, TBC1D9B, ZSCAN5A, GRPEL1, CEBPA, GINS2, CPT2, NPR2, LSM2, CUEDC2, EIF2B1, GNG10, TRAPPC8, SPC25, OGFOD1, ACSF2, MDH1, PNN,
WDR77, ASCC3, WDR43, ZMYND11, ZNF551, CEACAM5, GOLGA8A, TMEM106B, LMNB1, ATMIN, CDC16, HMGN1, BBIP1, TRIM22, CDC42SE1, RPL39L, TRAPPC3, EDAR, DOLK, CDK12, SHCBP1, LGALS14, HADH, VKORC1, RNF130,
SUCLG2, PRPSAP2, METTL1, PAX2, TDP1, ACY1, ADGRG2, PDF, SCML2, KIF11, IDI1, TMEM165, CARS2, CTR9, SETD6, DKC1, ERO1A, TMEM50B, SATB1, PRR15L, SMARCE1, METTL18, RCAN2, CCNF, ARHGEF6,
PTCD2, CDK2, NDUFS7, STARD7, PCMT1, SPAG16, MEMO1, SYNJ2BP, SLC16A7, SLC9A8, MIURF, DUT, NUP205, IARS1, SPA17, PGM1, ARID4B, PCCA, RNASE2, ADNP, SMIM8, RWDD3, PNRC2, CENPE, CREG1,
CCNC, MX2, PGRMC2, NUP107, BET1, SNUPN, TRIP13, USP6NL, SRSF5, COASY, SRP9, DIS3, LYSET, APPL1, WASF3, ZNF606, VCP, MCM9, ARGLU1, LMBRD1, HDAC1, TRAP1, RSPH10B2, CCT3, MATR3,
PIAS3, LETMD1, DSN1, AKAP11, SKP1, CPPED1, MANSC1, EED, EXTL2, ANAPC1, NUP42, DHRS1, ZNF443, PRP4K, HLA-DRB3, PNPLA4, APOBEC3C, NPEPPS, PSIP1, CENPB, HLTF, MST1R, STK32B, PARP2, ATRN,
ANAPC5, DEK, EPHX2, LMNB2, ICMT, GGPS1, TMEM100, ADAM10, SLCO2B1, NEK2, NAGPA, HNRNPD, CST3, HELLS, TRAF5, RFC4, CLCN3, FBXL2, SORL1, ATP5F1A, NEIL3, CDC50A, PACSIN3, ARRB1, EVL,
TOR1B, COL4A1, PLAC8, PTPN18, QRSL1, MRPL11, FASTK, CHSY1, TFDP1, IFT88, UQCC1, R3HDM2, FUCA1, KBTBD11, RNFT2, CNDP2, URI1, KNOP1, RPAP1, IDH3B, GALNT1, OSTM1, BCKDHB, CMPK1, RASSF2,
DPH5, FAM114A2, DDOST, SLC35A1, GTF2H3, THEM6, CRLF3, COQ9, UFSP2, DEXI, ALDH5A1, ZNF692, PUS1, P4HTM, ATP5PF, NAA40, MED4, ARHGAP4, SREBF1, NCBP2, CYB5R5, PARP16, HOXA4, HLA-DRB4, MARCKSL1,
SPCS1, NDUFC1, SMPDL3A, MED24, MDC1, RNF14, TRAPPC11, ILF2, NUDT13, DNAJC24, THAP12, AK2, G6PC3, CACNA1D, BABAM2, ANKRD49, GLB1L2, ATM, AP2M1, GTSE1, IFITM3, UTP20, TIMM13, TROAP, CKMT1A,
DNMT1, ZSCAN16, PEX3, BTBD1, NOL11, TCTA, AAAS, ANKRA2, RAB36, ACACA, CHMP7, PATZ1, ACTL6A, RUSC1, PRUNE1, TUBGCP4, PILRB, SLC25A46, LEMD3, FBXL5, UBB, PDCD4, ZNF862, NACC2, MLH3,
ZNF266, TOMM6, POLD1, CFAP20, SNRPN, PDCD6, NPC2, LOC128966622, POGLUT1, ALDH18A1, VBP1

Gene list: CRCGN017_MCF10A.WT.HP_24H:A13
pyocyanin 100.0 um perturbation at 24 h in MCF10A.WT.HP (Carcinogenome)
